LJP006 MCF7 3H-mitoxantrone-3.33
Homo sapiens, Enrichr library LINCS L1000 Chem Pert

Set type: genes differentially expressed after treatment with a drug or compound
Resource: https://clue.io/

Up-regulated or higher (28):
- NEFL (neurofilament light chain)
- ADIRF (adipogenesis regulatory factor)
- GSTP1 (glutathione S-transferase pi 1)
- GNG11 (G protein subunit gamma 11)
- SELENOW (selenoprotein W)
- MT1M (metallothionein 1M)
- NEFH (neurofilament heavy chain)
- POLR2E (RNA polymerase II, I and III subunit E)
- TFPI2 (tissue factor pathway inhibitor 2)
- MT1F (metallothionein 1F)
- PSPH (phosphoserine phosphatase)
- SERPINE1 (serpin family E member 1)
- HLA-DQA1 (major histocompatibility complex, class II, DQ alpha 1)
- COL4A2 (collagen type IV alpha 2 chain)
- STMN2 (stathmin 2)
- MT1E (metallothionein 1E)
- SPARC (secreted protein acidic and cysteine rich)
- FXYD1 (FXYD domain containing ion transport regulator 1)
- MPC1 (mitochondrial pyruvate carrier 1)
- NT5E (5'-nucleotidase ecto)
- YWHAE (tyrosine 3-monooxygenase/tryptophan 5-monooxygenase activation protein epsilon)
- NDP (norrin cystine knot growth factor NDP)
- SLC4A4 (solute carrier family 4 member 4)
- SNAP25 (synaptosome associated protein 25)
- UCHL1 (ubiquitin C-terminal hydrolase L1)
- KCNJ16 (potassium inwardly rectifying channel subfamily J member 16)
- LEPR (leptin receptor)
- CXCL8 (C-X-C motif chemokine ligand 8)

Down-regulated or lower (50):
- FABP5 (fatty acid binding protein 5)
- BCL6 (BCL6 transcription repressor)
- XBP1 (X-box binding protein 1)
- RPS11 (ribosomal protein S11)
- TFAP2A (transcription factor AP-2 alpha)
- MAGEA12 (MAGE family member A12)
- CRISP3 (cysteine rich secretory protein 3)
- NRIP1 (nuclear receptor interacting protein 1)
- CKAP4 (cytoskeleton associated protein 4)
- LCN2 (lipocalin 2)
- TRPS1 (transcriptional repressor GATA binding 1)
- NFKBIA (NFKB inhibitor alpha)
- TBC1D8 (TBC1 domain family member 8)
- LDLR (low density lipoprotein receptor)
- PTPRO (protein tyrosine phosphatase receptor type O)
- BHLHE40 (basic helix-loop-helix family member e40)
- MAGEA6 (MAGE family member A6)
- DNAJB1 (DnaJ heat shock protein family (Hsp40) member B1)
- CCNF (cyclin F)
- FABP4 (fatty acid binding protein 4)
- KRT6B (keratin 6B)
- JADE2 (jade family PHD finger 2)
- CKS2 (CDC28 protein kinase regulatory subunit 2)
- DDIT4 (DNA damage inducible transcript 4)
- ARID4B (AT-rich interaction domain 4B)
- MAGEA1 (MAGE family member A1)
- EPB41L3 (erythrocyte membrane protein band 4.1 like 3)
- CYP1B1 (cytochrome P450 family 1 subfamily B member 1)
- IER3 (immediate early response 3)
- SMAD3 (SMAD family member 3)
- DST (dystonin)
- TACSTD2 (tumor associated calcium signal transducer 2)
- PARP2 (poly(ADP-ribose) polymerase 2)
- MAGEA3 (MAGE family member A3)
- ZNF217 (zinc finger protein 217)
- NET1 (neuroepithelial cell transforming 1)
- MYC (MYC proto-oncogene, bHLH transcription factor)
- RRM2 (ribonucleotide reductase regulatory subunit M2)
- DLG5 (discs large MAGUK scaffold protein 5)
- TCF7L2 (transcription factor 7 like 2)
- GATA3 (GATA binding protein 3)
- FADS1 (fatty acid desaturase 1)
- LTF (lactotransferrin)
- NFIL3 (nuclear factor, interleukin 3 regulated)
- S100A8 (S100 calcium binding protein A8)
- S100A9 (S100 calcium binding protein A9)
- DUSP5 (dual specificity phosphatase 5)
- SPAG4 (sperm associated antigen 4)
- NCK1 (NCK adaptor protein 1)
- TBC1D9 (TBC1 domain family member 9)
